Berbamine (dihydrochloride)_C-33 A
Homo sapiens, Harmonizome dataset Tahoe Therapeutics Tahoe 100M Perturbation Atlas

Berbamine (dihydrochloride) perturbation in C-33 A cell line (Tahoe Therapeutics)

Set type: drug perturbation
Association: gene-drug perturbation associations by differential expression of gene following drug perturbation
Measurement: gene expression by RNA-seq

Increased expression (100):
SCD, ADGRG6, GBE1, COL5A2, NR5A2, ERO1A, EFNA5, TENM3, SEMA3D, RAD51B, LRBA, SHROOM3, JMJD1C, RERE, TOX, KMT2C, RAPGEF2, APBB2, EEF2, RBPJ, UBR5, NUP58, FMNL2, PCBP2, GNPDA1,
MAP3K14, GRID2, MIMS1, PABPC1, RAP1B, RPL3, SLF1, ARID2, ARB2A, PIAS2, CELF2, USP9X, SREBF2, SOX5, NPAS3, LOC112694756, FASN, SLIT2, ITGB1, ATRN, SRRM2, ZFAND3, EGLN1, CHSY1, PDIA3,
MED13L, HNRNPR, KTN1, LATS2, PARD3, CHD7, SEMA3C, CAMTA1, FAT1, IGF2BP2, UBA6, DST, KDM6A, TTC3, CABIN1, YEATS2, ATP11A, MED13, CCNY, VMP1, STAT1, RTN4, CEP95, CASK, UBC,
HHIP, ATP9A, CALU, GAB2, PPP2R2A, KPNA4, FDPS, SSBP2, ADNP, HMGCS1, SMURF2, CHD1, TENT4A, DYRK1A, KMT2E, AHCTF1, BNIP3, FOXO3, RABGEF1, DPYSL2, BRD4, PRRC2C, TMEM41B, FXR1, STRN3

Decreased expression (100):
HSP90AA1 RPS6 RPLP1 RPL26 TMSB10 CTNNA3 RPS8 RPL17-C18orf32 RPL12 RPL18 RPL34 RPS12 RPS3 RCC1 RPS19 CENPF ASPH RPL37A BPTF NAP1L1 RPL23 SOX4 RPS27A CTNNA2 RPL36
RPS17 ZC3H12B PTMA RPS29 DNAJC8 RPS2 HMGB1 PNISR ATRX SNX14 LARS1 GNAS RPL28 PABPN1 RPL32 EIF4G3 RPLP0 RPL35 SPDYA ISG15 RPL19 RPL13A RPS21 RPS28 ID3
ASNS BRCA1 RPL31 H1-0 EIF3A MKI67 RPS27 RPS24 PAPOLA B2M RPL11 RPL38 E2F3 RPL7 CCDC47 ZNF609 HMGB2 IFI6 NALF1 RPLP2 UBAP2 HMGA1 MSH4 HNRNPA2B1 TOP2A
MMS22L RFC3 MTAP CCDC88A DUSP16 DENND1A APTX RPL36A NR4A3 CALM2 RIGI AHI1 ATP5F1E PBRM1 ZNF608 HSP90B1 TPR IMMP2L CTNND1 RPL7A NPM1 RANBP17 SYF2 ST3GAL3 PCNX2
